# CPC014 PC3 24H-BRD-K38615104-10.0

Organism: Homo sapiens
Source: Enrichr library LINCS L1000 Chem Pert
Set type: genes differentially expressed after treatment with a drug or compound
Resource: https://clue.io/

Up-regulated or higher (145):
- ABR (ABR activator of RhoGEF and GTPase)
- ACAA2 (acetyl-CoA acyltransferase 2)
- AHCYL2 (adenosylhomocysteinase like 2)
- ARHGAP19 (Rho GTPase activating protein 19)
- ATOSB (atos homolog B)
- BAG3 (BAG cochaperone 3)
- BBIP1 (BBSome interacting protein 1)
- BEX4 (brain expressed X-linked 4)
- BNIP3 (BCL2 interacting protein 3)
- CA3 (carbonic anhydrase 3)
- CFAP68 (cilia and flagella associated protein 68)
- CLCNKB (chloride voltage-gated channel Kb)
- CLOCK (clock circadian regulator)
- COCH (cochlin)
- COPS7B (COP9 signalosome subunit 7B)
- COPS8 (COP9 signalosome subunit 8)
- COX7C (cytochrome c oxidase subunit 7C)
- CPA2 (carboxypeptidase A2)
- CYP1A2 (cytochrome P450 family 1 subfamily A member 2)
- CYP2W1 (cytochrome P450 family 2 subfamily W member 1)
- DKFZP434A062 (uncharacterized LOC26102)
- DMWD (DM1 locus, WD repeat containing)
- DTNA (dystrobrevin alpha)
- DTX2 (deltex E3 ubiquitin ligase 2)
- DYNC1LI2 (dynein cytoplasmic 1 light intermediate chain 2)
- EHD2 (EH domain containing 2)
- EIF5A (eukaryotic translation initiation factor 5A)
- EPS15 (epidermal growth factor receptor pathway substrate 15)
- EZR (ezrin)
- FKBP14 (FKBP prolyl isomerase 14)
- GPRASP3 (G protein-coupled receptor associated sorting protein family member 3)
- HAVCR1 (hepatitis A virus cellular receptor 1)
- HBB (hemoglobin subunit beta)
- HSPA1L (heat shock protein family A (Hsp70) member 1 like)
- HUNK (hormonally up-regulated Neu-associated kinase)
- HUS1 (HUS1 checkpoint clamp component)
- ID4 (inhibitor of DNA binding 4)
- IDUA (alpha-L-iduronidase)
- IFNA14 (interferon alpha 14)
- IFNGR1 (interferon gamma receptor 1)
- IFT81 (intraflagellar transport 81)
- IL12A (interleukin 12A)
- IL17RC (interleukin 17 receptor C)
- IL27RA (interleukin 27 receptor subunit alpha)
- INO80B (INO80 complex subunit B)
- INTS9 (integrator complex subunit 9)
- ITCH (itchy E3 ubiquitin protein ligase)
- ITGA2B (integrin subunit alpha 2b)
- ITIH4 (inter-alpha-trypsin inhibitor heavy chain 4)
- ITPK1 (inositol-tetrakisphosphate 1-kinase)
- KBTBD11 (kelch repeat and BTB domain containing 11)
- KCNA3 (potassium voltage-gated channel subfamily A member 3)
- KCND3 (potassium voltage-gated channel subfamily D member 3)
- KDM4A (lysine demethylase 4A)
- KERA (keratocan)
- KIF22 (kinesin family member 22)
- KRT16 (keratin 16)
- KRT5 (keratin 5)
- LIMCH1 (LIM and calponin homology domains 1)
- LMO4 (LIM domain only 4)
- LMX1B (LIM homeobox transcription factor 1 beta)
- LOX (lysyl oxidase)
- LPCAT4 (lysophosphatidylcholine acyltransferase 4)
- MAB21L1 (mab-21 like 1)
- MAP4K5 (mitogen-activated protein kinase kinase kinase kinase 5)
- MARS1 (methionyl-tRNA synthetase 1)
- MLEC (malectin)
- MPP3 (MAGUK p55 scaffold protein 3)
- MRM1 (mitochondrial rRNA methyltransferase 1)
- MSX1 (msh homeobox 1)
- MTMR7 (myotubularin related protein 7)
- NARS1 (asparaginyl-tRNA synthetase 1)
- NEU2 (neuraminidase 2)
- NOS2 (nitric oxide synthase 2)
- NOX1 (NADPH oxidase 1)
- NOX4 (NADPH oxidase 4)
- NPAS2 (neuronal PAS domain protein 2)
- NPM1 (nucleophosmin 1)
- NPM3 (nucleophosmin/nucleoplasmin 3)
- NPR2 (natriuretic peptide receptor 2)
- NPTN (neuroplastin)
- NR4A2 (nuclear receptor subfamily 4 group A member 2)
- NR4A3 (nuclear receptor subfamily 4 group A member 3)
- NRSN2 (neurensin 2)
- NRTN (neurturin)
- NSUN6 (NOP2/Sun RNA methyltransferase 6)
- NUDT18 (nudix hydrolase 18)
- OGT (O-linked N-acetylglucosamine (GlcNAc) transferase)
- OSBPL7 (oxysterol binding protein like 7)
- P2RY2 (purinergic receptor P2Y2)
- PAGR1 (PAXIP1 associated glutamate rich protein 1)
- PGGT1B (protein geranylgeranyltransferase type I subunit beta)
- PIGF (phosphatidylinositol glycan anchor biosynthesis class F)
- PIP4K2A (phosphatidylinositol-5-phosphate 4-kinase type 2 alpha)
- PKLR (pyruvate kinase L/R)
- PLCE1 (phospholipase C epsilon 1)
- PLSCR2 (phospholipid scramblase 2)
- PNOC (prepronociceptin)
- POU3F2 (POU class 3 homeobox 2)
- PPFIBP2 (PPFIB scaffold protein 2)
- PPIA (peptidylprolyl isomerase A)
- PRAMEF11 (PRAME family member 11)
- PRAMEF12 (PRAME family member 12)
- PRDM5 (PR/SET domain 5)
- PRDM9 (PR/SET domain 9)
- PREPL (prolyl endopeptidase like)
- PRKCI (protein kinase C iota)
- PRPSAP2 (phosphoribosyl pyrophosphate synthetase associated protein 2)
- PRR14 (proline rich 14)
- PSG3 (pregnancy specific beta-1-glycoprotein 3)
- PTMA (prothymosin alpha)
- RAB3GAP1 (RAB3 GTPase activating protein catalytic subunit 1)
- RASGRP2 (RAS guanyl releasing protein 2)
- REEP4 (receptor accessory protein 4)
- RERE (arginine-glutamic acid dipeptide repeats)
- RIMS2 (regulating synaptic membrane exocytosis 2)
- RNASEH2A (ribonuclease H2 subunit A)
- RPA1 (replication protein A1)
- RREB1 (ras responsive element binding protein 1)
- RTN3 (reticulon 3)
- SEC63 (SEC63 protein translocation regulator)
- SERPINB13 (serpin family B member 13)
- SHTN1 (shootin 1)
- SNU13 (small nuclear ribonucleoprotein 13)
- SULT1E1 (sulfotransferase family 1E member 1)
- SYNRG (synergin gamma)
- SYTL2 (synaptotagmin like 2)
- TAF1D (TATA-box binding protein associated factor, RNA polymerase I subunit D)
- TAF6 (TATA-box binding protein associated factor 6)
- TAPBPL (TAP binding protein like)
- TCF12 (transcription factor 12)
- TCF3 (transcription factor 3)
- TEAD3 (TEA domain transcription factor 3)
- TFCP2 (transcription factor CP2)
- TM4SF1 (transmembrane 4 L six family member 1)
- TM9SF1 (transmembrane 9 superfamily member 1)
- TNK2 (tyrosine kinase non receptor 2)
- TRPM3 (transient receptor potential cation channel subfamily M member 3)
- ULK2 (unc-51 like autophagy activating kinase 2)
- WFDC8 (WAP four-disulfide core domain 8)
- WNT7A (Wnt family member 7A)
- WSB2 (WD repeat and SOCS box containing 2)
- WWOX (WW domain containing oxidoreductase)
- XK (X-linked Kx blood group antigen, Kell and VPS13A binding protein)
- ZKSCAN4 (zinc finger with KRAB and SCAN domains 4)

Down-regulated or lower (129):
- IQGAP1 (IQ motif containing GTPase activating protein 1)
- DNAH3 (dynein axonemal heavy chain 3)
- DUSP3 (dual specificity phosphatase 3)
- AKR1C1 (aldo-keto reductase family 1 member C1)
- BTC (betacellulin)
- EVA1B (eva-1 homolog B)
- CENPM (centromere protein M)
- BICD2 (BICD cargo adaptor 2)
- ASPH (aspartate beta-hydroxylase)
- CAMK1G (calcium/calmodulin dependent protein kinase IG)
- DAG1 (dystroglycan 1)
- BRCA2 (BRCA2 DNA repair associated)
- HIKESHI (heat shock protein nuclear import factor hikeshi)
- DNAI2 (dynein axonemal intermediate chain 2)
- COG7 (component of oligomeric golgi complex 7)
- AP1M2 (adaptor related protein complex 1 subunit mu 2)
- ATG9A (autophagy related 9A)
- HLA-B (major histocompatibility complex, class I, B)
- TBP (TATA-box binding protein)
- CCL18 (C-C motif chemokine ligand 18)
- ATXN7L1 (ataxin 7 like 1)
- CARMIL1 (capping protein regulator and myosin 1 linker 1)
- SMIM8 (small integral membrane protein 8)
- GRIN1 (glutamate ionotropic receptor NMDA type subunit 1)
- OXCT1 (3-oxoacid CoA-transferase 1)
- EXOC3 (exocyst complex component 3)
- ADCY10 (adenylate cyclase 10)
- HLF (HLF transcription factor, PAR bZIP family member)
- CALM1 (calmodulin 1)
- ANGPTL2 (angiopoietin like 2)
- METRN (meteorin, glial cell differentiation regulator)
- SH3BP5 (SH3 domain binding protein 5)
- EED (embryonic ectoderm development)
- DNASE1L1 (deoxyribonuclease 1 like 1)
- CRYGC (crystallin gamma C)
- RAB11B (RAB11B, member RAS oncogene family)
- EEF1D (eukaryotic translation elongation factor 1 delta)
- DAXX (death domain associated protein)
- ESS2 (ess-2 spliceosome associated protein)
- APOC4 (apolipoprotein C4)
- AKT3 (AKT serine/threonine kinase 3)
- BSPRY (B-box and SPRY domain containing)
- CCL5 (C-C motif chemokine ligand 5)
- AMDHD2 (amidohydrolase domain containing 2)
- OARD1 (O-acyl-ADP-ribose deacylase 1)
- ATPAF2 (ATP synthase mitochondrial F1 complex assembly factor 2)
- PRR7 (proline rich 7, synaptic)
- BHLHE40 (basic helix-loop-helix family member e40)
- APOBR (apolipoprotein B receptor)
- AMACR (alpha-methylacyl-CoA racemase)
- EPRS1 (glutamyl-prolyl-tRNA synthetase 1)
- CD69 (CD69 molecule)
- ARPC2 (actin related protein 2/3 complex subunit 2)
- CCHCR1 (coiled-coil alpha-helical rod protein 1)
- ABHD2 (abhydrolase domain containing 2, acylglycerol lipase)
- AFM (afamin)
- RBM6 (RNA binding motif protein 6)
- JMJD6 (jumonji domain containing 6, arginine demethylase and lysine hydroxylase)
- CPNE6 (copine 6)
- FERMT2 (FERM domain containing kindlin 2)
- ASIC2 (acid sensing ion channel subunit 2)
- ABCF1 (ATP binding cassette subfamily F member 1)
- RECK (reversion inducing cysteine rich protein with kazal motifs)
- AMT (aminomethyltransferase)
- PHGDH (phosphoglycerate dehydrogenase)
- BBS4 (Bardet-Biedl syndrome 4)
- CEP83 (centrosomal protein 83)
- APBB2 (amyloid beta precursor protein binding family B member 2)
- CCN2 (cellular communication network factor 2)
- AMZ2 (archaelysin family metallopeptidase 2)
- ESRRA (estrogen related receptor alpha)
- HLTF (helicase like transcription factor)
- ABCA5 (ATP binding cassette subfamily A member 5)
- KIF14 (kinesin family member 14)
- DHRS2 (dehydrogenase/reductase 2)
- CREB3L1 (cAMP responsive element binding protein 3 like 1)
- CTNND1 (catenin delta 1)
- CLP1 (cleavage factor polyribonucleotide kinase subunit 1)
- AURKA (aurora kinase A)
- HPRT1 (hypoxanthine phosphoribosyltransferase 1)
- IFNA2 (interferon alpha 2)
- ABCA6 (ATP binding cassette subfamily A member 6)
- TIMP2 (TIMP metallopeptidase inhibitor 2)
- HEBP1 (heme binding protein 1)
- EML3 (EMAP like 3)
- AQP1 (aquaporin 1 (Colton blood group))
- ARID5B (AT-rich interaction domain 5B)
- BABAM2 (BRISC and BRCA1 A complex member 2)
- CHI3L1 (chitinase 3 like 1)
- ELF5 (E74 like ETS transcription factor 5)
- DHRS9 (dehydrogenase/reductase 9)
- PARP1 (poly(ADP-ribose) polymerase 1)
- FOXJ3 (forkhead box J3)
- CCT8 (chaperonin containing TCP1 subunit 8)
- ASGR2 (asialoglycoprotein receptor 2)
- EIF4E2 (eukaryotic translation initiation factor 4E family member 2)
- RTL10 (retrotransposon Gag like 10)
- ZNF586 (zinc finger protein 586)
- CLDN7 (claudin 7)
- SCP2 (sterol carrier protein 2)
- CD84 (CD84 molecule)
- RHOV (ras homolog family member V)
- F11R (F11 receptor)
- EIF4EBP2 (eukaryotic translation initiation factor 4E binding protein 2)
- C8A (complement C8 alpha chain)
- GNPDA1 (glucosamine-6-phosphate deaminase 1)
- GYS1 (glycogen synthase 1)
- CHIC2 (cysteine rich hydrophobic domain 2)
- CFLAR (CASP8 and FADD like apoptosis regulator)
- ADH7 (alcohol dehydrogenase 7 (class IV), mu or sigma polypeptide)
- HK3 (hexokinase 3)
- FGFR2 (fibroblast growth factor receptor 2)
- CPSF6 (cleavage and polyadenylation specific factor 6)
- FIS1 (fission, mitochondrial 1)
- BNIP3L (BCL2 interacting protein 3 like)
- MYL9 (myosin light chain 9)
- CNOT4 (CCR4-NOT transcription complex subunit 4)
- FPR1 (formyl peptide receptor 1)
- ARL3 (ARF like GTPase 3)
- RAB27A (RAB27A, member RAS oncogene family)
- ARIH2 (ariadne RBR E3 ubiquitin protein ligase 2)
- KLHL21 (kelch like family member 21)
- ACTB (actin beta)
- C2CD2 (C2 calcium dependent domain containing 2)
- HNRNPH2 (heterogeneous nuclear ribonucleoprotein H2)
- CCL19 (C-C motif chemokine ligand 19)
- PSMD2 (proteasome 26S subunit ubiquitin receptor, non-ATPase 2)
- STAT5B (signal transducer and activator of transcription 5B)
- AIM2 (absent in melanoma 2)
